Organism: Homo sapiens
Source: Harmonizome dataset LINCS L1000 CMAP Chemical Perturbation Consensus Signatures
Set type: small molecule perturbation
Association: gene-small molecule associations by differential expression of gene following small molecule perturbation
Measurement: gene expression by L1000 assay

Increased expression (201):
DDIT4, ATXN2L, MSX1, MARK2, AHSA1, KCNG1, KDM6B, SDF2L1, PRR14, SLC16A6, ANGPT2, LEF1, PLOD1, PPP4C, SH3BGRL3, DEXI, AP5Z1, HMOX1, NAB2, PBXIP1, SLC3A2, AZGP1, KATNB1, SPATA2L, RNFT2,
IRX4, PDIA4, CREB3, PLK3, LMBR1L, SHMT2, NFKBIE, ST6GALNAC4, MAD1L1, POR, TMEM127, MB, CT55, TRAF4, HSPA5, EMP1, CARS1, SERPINA3, INHBA, SPHK1, CITED1, CCDC92, CTNS, GATAD2A, YIPF3,
RAC3, HLA-F, HLA-C, ASB6, TRIB3, ABHD2, PEX5, RAP1GAP, CIB1, PLXNA2, HRK, COLGALT1, SH3TC1, FAM90A1, CLUHP3, DGKA, MXD4, DENND1C, UPP1, SPACA9, VPS37B, ABCD1, CEBPB, SLIT1, TNFRSF21,
CDK5, ATP6V0C, TLE3, EFNA4, SLN, HDAC4, CRELD2, FABP7, G6PD, MAFB, MCL1, PLEKHO1, IFI6, FDFT1, ENG, EFNB3, GOT1, EPHB6, HSPH1, PPP1R15A, TMBIM1, SNTA1, PSAP, MCOLN3, FN1,
KRT75, NEU1, HSPA6, CDK2AP2, FADS3, TOLLIP, RABAC1, TMEM8B, NKX3-2, TOM1, FHL1, SMOX, SLC2A11, TUBA1A, FKBP4, GHRH, RGP1, COXFA4L2, KAT8, ADRM1, COL6A2, SERTAD2, NR4A3, ATF3, HERPUD1,
PPIB, KCTD13, SLC7A5, CBS, ACSL3, RNF41, DNAJB1, CENPBD2P, CLEC16A, HSD17B2, RNF216, MYBPC1, HPCAL1, MYH7, NFKBIA, NOL3, MAGEB2, ALDOA, GLUL, TMEM50B, AHDC1, DDX49, ZZEF1, CRELD1, SPSB1,
IRF7, BTG1, MGP, TAPT1, FASN, RCAN1, BARX2, AKAP13, SDF4, CD59, BAIAP3, ATP6V1F, SDC4, GMPPA, MAPKAPK2, CXCR5, ADAMTS3, MANF, HLA-B, IFT140, AKR1C2, CD7, TBX1, RETSAT, CADM4,
PEX16, EGLN3, YIF1A, MAP1LC3B, USP20, FCMR, SMARCD2, GFRA2, ARF5, ISG15, RETREG1, PAGE1, ELL2, NSMF, IFT122, GCAT, DNAJC4, GLRX, CSPG4, DPM2, DLX4, AKR1C1, TLX3, GEM, CEBPG,
ATP6V0D1

Decreased expression (254):
POLD3 ZZZ3 CLDN1 SMAD3 DDO NOL11 TYMS CDYL PLEK TSPAN12 RAD54B PLS1 HOXA10 S100PBP CSTF3 SPDL1 GSPT2 ATP10B TTTY15 DNAAF2 BAZ2B NBN COX7C EBI3 NPHS2
STIMATE AKAP8 MSH3 CLIC2 QTMAN KIF18B PSMD7 ZKSCAN3 TTC27 LARS1 FANCL TNS3 FERMT1 PTPRD UQCRB BUB1 GLMN XPNPEP2 ME3 SMC2 RTRAF RPS24 RTF1 SATB1 MTR
HMGXB4 VTI1B AUTS2 NPEPL1 EI24 GPSM2 INTS8 KIF2A AURKA VAV3 TCERG1 DCPH1 DPY19L4 DNA2 IDO1 ZWINT RIN2 KDM5D UPK3B KARS1 DEPDC1B E2F8 FKBP3 PLCB4 CCND1
RAB11FIP2 BCL2L14 ADGRL2 C9orf40 PHIP PSTPIP2 ASPM FEN1 NDC80 TMPO CEBPD COG4 METTL18 MLH1 PFDN4 PFDN1 ALDH7A1 PRC1 USP9Y MLLT3 BMAL2 ARGLU1 RPL7 NIF3L1 MRPL22
FAM50B DUT SLC13A3 KIF11 FADD MSRA RFC4 THOC7 EIF1AY MCM4 RRM2 TASOR ANO2 NCAPG2 CPT2 IL15 CDC7 CSDE1 DDX46 AOAH RWDD3 IL7 CDKN3 GINS1 VPS13C
PPWD1 MTHFD1 ZBTB38 AP5M1 FASLG FAIM ZBTB14 RMND1 POLA1 KHDRBS3 ATP5F1A TFEC TRMT13 TRAF5 BRD8 CKAP2 ECT2 PTGIS PCLAF PSMA3 DHX15 CLPX LY6G6D PALB2 FAM20B
MORF4L1 ITGA4 SFPQ TMX1 GCA JADE2 PLA2R1 PCCB HSD11B1 USP1 ST20 KIF20A PAXIP1 SLC12A1 ARMC1 DPEP1 PLAGL1 BARD1 PHKB DENND2D KCNJ2 CLASP2 TMEM11 SLAMF8 SUCLG2
COPS3 SLC22A3 G6PC1 FBXL4 PKP4 GBP1 PRKCQ PMPCB TEFM CLDN10 GPR153 ZWILCH JADE1 SMG8 GGH ICE2 STRN3 ITGA2B SNRPE BICC1 IL12B LARS2 TUBGCP3 CYP24A1 ZFYVE26
ODAD2 RPS14 ECPAS ZNF536 PPP4R1 AMOTL2 CXCR6 BUB1B GTPBP8 MAN1A2 FBXO5 RPS29 PARP2 TOGARAM1 CFLAR DEPDC1 MCM6 ABCE1 STS TFAP4 PARP8 HMGB3 APOL1 REEP5 NYX
SYCP1 BTBD8 MYO5C IDE INTS3 CLCC1 L2HGDH TMSB4Y SYN3 KDM8 FASTKD1 EIF4ENIF1 KIF15 GLYAT CCNG1 LY75 ATP5PB TASL DNAJC9 KIF23 RPS7 UMOD MCUB ACADM YTHDC2
USP22 CSF2RB PSMB2 SPART

Gene set: BRD-K25256659
